Organism: Homo sapiens
Source: Enrichr library Table Mining of CRISPR Studies
Set type: hits from tables of published CRISPR screens

Genes (28):
- APOL1 (apolipoprotein L1)
- BLNK (B cell linker)
- C1QB (complement C1q B chain)
- C1QC (complement C1q C chain)
- C1S (complement C1s)
- CARD11 (caspase recruitment domain family member 11)
- CD25
- CD81 (CD81 molecule)
- CORONIN 1A
- CR2 (complement C3d receptor 2)
- FICOLIN3
- IKZF1 (IKAROS family zinc finger 1)
- IL17RA (interleukin 17 receptor A)
- IL1RN (interleukin 1 receptor antagonist)
- IRF8 (interferon regulatory factor 8)
- LCK (LCK proto-oncogene, Src family tyrosine kinase)
- MASP2 (MBL associated serine protease 2)
- MS4A1 (membrane spanning 4-domains A1)
- PTPRC (protein tyrosine phosphatase receptor type C)
- RAC2 (Rac family small GTPase 2)
- RNF168 (ring finger protein 168)
- STAT2 (signal transducer and activator of transcription 2)
- STAT5B (signal transducer and activator of transcription 5B)
- TAPASIN
- TNFRSF4 (TNF receptor superfamily member 4)
- TRAF3 (TNF receptor associated factor 3)
- TYK2 (tyrosine kinase 2)
- WIPF1 (WAS/WASL interacting protein family member 1)

Gene set: Single inborn immunity errors discoveries, PMC4203950 (Table1)
Study: PMC4203950
